Organism: Homo sapiens
Source: Enrichr library LINCS L1000 Chem Pert
Set type: genes differentially expressed after treatment with a drug or compound
Resource: https://clue.io/

Up-regulated or higher (47):
ADCYAP1, ADH5, ALDOB, AMZ2, ANXA2P1, ANXA2P2, ARID4B, ASRGL1, BBLN, CENPN, CEP97, CFH, CNTN1, DENND2D, DICER1, DPM2, DTL, EDA2R, ERLIN1, FOXC2, GDI2, GUF1, HDC, HSP90B1, HSPH1,
KIF18B, MVB12B, NPEPL1, NREP, PHGDH, PKLR, PMS2P3, PTK2B, RBM15B, REEP4, RPA1, RREB1, RRP8, SMC1A, SMYD3, SNCA, SOX11, TMEM258, UBE3B, WNT7A, WSB2, ZNF586

Down-regulated or lower (10):
LSR DICER1 TNFRSF4 BAD CDC14A NRG1 ZNF821 PPIE CDC25A ZNF83

Gene set: CPC014 NEU 24H-gr-103-10.0
